Silenced gene: GLUD1
Species: Homo sapiens
Database: CM4AI KOLF21J CRISPRi Gene Perturbation Atlas, Harmonizome

Up-regulated genes (265):
HEATR1, CSNK2A2IP, MEIS1, TRIM15, LMX1A, VPREB3, NGF, PHF7, ERG28, ADAMDEC1, POMZP3, ARPIN, NTRK2, LRRN4CL, ASB11, GJA3, TH, PRSS36, CD3E, UBE2QL1, PKD1L2, KASH5, H2AC6, ZBTB10, LRRN1,
MIXL1, ZACN, PCDHA6, OXGR1, EIF3CL, HBEGF, MDK, BIRC7, GRPEL1, PPP1R12A, ABCA1, HAO2, PPP1R9A, NTRK1, TTC5, BANK1, THAP4, HAS2, LOC112694756, ERVFRD-1, COX4I2, SLC22A7, CSAG3, XPNPEP2, GRAMD1A,
FETUB, EPCIP, BPIFB4, METTL17, MID1, ENDOU, GABRD, ECM1, NPNT, ADGRF5, DDX43, KLF1, NLRP6, LMO1, TFDP1, NOTCH3, COX6A2, H1-6, PON3, KIAA1958, CLEC1B, GPR132, RSPH1, TRMT1L, HLA-DPA1,
STRA6, TP53INP2, SEMA6D, ZNF556, BGN, SMIM43, SP100, RRAGB, ZNF586, HSD3B7, NPIPA8, SUZ12, KRT86, IRAK1BP1, ERVV-1, RNF112, PIGL, SPINT3, SLC22A11, VCX3B, NYX, MAST2, DYNC1LI2, TEX12, TMEM275,
CCL25, LIN7C, SLC22A25, FRZB, COX7B2, PLEKHH2, COLEC10, ISL1, HSPB6, ACER1, SARM1, NRROS, OTOF, SULT2A1, MAFK, TKTL1, NDN, AWAT1, CHST10, SYT15, VSTM2A, ANKK1, SBSN, HORMAD2, ARID5A,
FBXO47, DDC, CLRN1, SLC25A32, ERICH6B, SDSL, PCGF3, UBQLNL, TGM4, PGLYRP1, TBX1, GPR150, OSGIN1, MAPK15, EEF1D, MFSD12, CCT8, HES3, BTNL9, TTC9B, TFF3, ARL17B, NSMAF, LRRC70, SLC6A2,
UBR1, PEAR1, NTNG1, TTR, C9, MB, GPR68, CSNK2A3, BEST1, ZNF467, SRRM2, RPS3A, TM9SF4, OTUD6A, CFAP210, C8orf74, C1QTNF9B, PROC, CFAP61, SLC33A1, CEP295NL, RPS6KA2, ETNK1, LASP1NB, MSANTD1,
SLC6A7, NANOGNB, RGPD3, SYBU, VWA8, GPR137C, AKR7L, ACKR1, INTU, OR7D2, B9D1, COXFA4L2, NMBR, ZBTB25, EML4, CXCR2, RBM10, TPSD1, LAIR2, HES7, CDS1, H3-7, HHATL, BARX2, ZC3H10,
OR14A2, INHBC, TWSG1, RIBC2, FKBP6, MT3, DKKL1, HNF1A, C11orf86, MYEOV, MAP3K19, BBS12, GLS, CC2D2B, SPAAR, TM4SF19, OR13A1, SLC26A4, PLA1A, C20orf204, LRRC25, TUBB8, UTP25, OR4D9, EFCC1,
RLN3, TNFRSF6B, SLC50A1, PZP, SMARCAL1, IL9R, DUSP29, GPAT2, RSPO3, SAMD5, IL13, SYTL3, GAB3, SAG, SLC25A6, SEPTIN14, PCDHAC1, FAM161B, LRRC61, VAMP2, GLT1D1, ZNF726, QNG1, SERPINB4, CDC27,
SLC25A31, ZAN, STARD6, TIGAR, SMTNL1, TCAP, UBE2F, ERICH3, SMAP2, C6orf163, TRPM8, UBA3, RYBP, ANKRD53, PTPRC
